Organism: Mus musculus
Source: Enrichr library Ligand Perturbations from GEO
Set type: genes differentially expressed after treatment with a ligand
Resource: http://www.ncbi.nlm.nih.gov/geo/

Up-regulated or higher (167):
Prss16, Cxcl12, Rps28, Fth1, Bccip, Rps15, Cyc1, Gm10709, Fcgbp, Laptm4a, Cox19, Ddost, Rps16-ps2, Atp5f1d, Capza2, Gm5805, Hgs, Tmbim6, LOC665506, AW112010, Rpl37a, Hectd1, Dntt, Rps26, Mgst2,
H2-Eb1, Rpl4, Psmb2, H2-Q7, Scd1, Rpl7, Rpl17-ps10, Gm10335, Limd2, Gm5526, H2-D1, Gm16374, Fau, 1200016E24RIK, Polr2l, Rpl26, Ifi30, Selenop, Pfn1, 3930401B19Rik, Rpl28, Hnrnpul1, Cbr2, Ptpn18, 2700079J08Rik,
Rps4x, Ptprc, Arpc2, Eef1a1, H2-T23, Thy1, Lgals3, Rpl31-ps17, BC094435, Npc2, Igkj1, Ppia, Rps17, Ucp1, Abcg1, Serinc3, Cd3g, Scgb2b27, Lamp1, Ccl25, Tmsb10, Tpt1, Lpl, Selenow, Ctsl,
Sprr2a1, Rps14, Gpank1, Rpl10, Apobec3, Atp5f1a, Tmsb4x, H2-Aa, Crip3, Rpl6, C1qa, Vdac2, Wasf2, Oaz1, Ctsc, LOC100504949, Myb, Cd74, Gm8225, Cst3, Csnk1g2, Ubb-ps, Shisa5, Eef1g, Cyba,
Apoe, Tma7, Zfp36l2, Scgb1b27, Rpl5, Rplp2, Gpi1, Slc38a1, Rpl7a, Bud31, Erdr1x, C1qc, Rbx1, Ddit4, Snx17, Gcsh, Actg1, Tsc22d3, Lsm7, Stmn1, Eef2, H2-L, Irf7, Rps18-ps6, Rps6-ps4,
Psap, Rpl31-ps12, Plac8, Ifngr1, Rpl23, H2ac23, Rpsa, Gas6, Rpl38, Rpl8, Rpl23a, Larp4b, Ndufs6, Septin9, Ptma, H2-Ab1, Cnot3, Cox7a2l, 1200015M12Rik, Lamtor1, Actb, Rpl10a, Mucl2, Usp18, Ndufa13,
Trav9d-3, Arhgdia, Eif5a, Rere, Uba52, Rps2, H2-K1, B2m, Tuba1b, Grn, Spint2, Rps5, Jchain, Rps21, LOC100503055, E430024C06RIK, Rpl19

Down-regulated or lower (433):
Rps10, Hnrnpa3, Psmb7, Ets2, Swi5, Nfatc3, Hmgb2, Immp1l, Eif3e, Mast3, Tra2b, Ccr9, Pbrm1, Trat1, Rpl27, Snrpd1, Jund, Nup107, H3f3b, Hsp90ab1, Anp32b, Rpl27a, Rhoh, Nudt5, Uqcrc2,
Med10, Asf1b, Gabarapl2, Tomm20, Stip1, Rps27a, Clta, Psma2, Ccng2, Rps12, Cdk2, Rbm7, Rpl35a, Arid1a, Rpl37rt, Dnajc15, Fam76b, Fdps, Cstf3, Tuba1a, A630038E17Rik, Tkt, Ccnd3, Cct3, Prmt1,
Hprt1, Rrm2, Srsf11, Pdcd10, Ran, H2az1, Pfdn6, Phpt1, Slbp, Ipo7, Tipin, Maz, Csrp1, Fam120a, Atp5mj, Psmc4, Vbp1, Rps27rt, Arpc3, Selenof, Psenen, Mien1, Rps25, Ankrd10, St13,
Smarcd2, Fam117a, Sar1b, Satb1, Topbp1, Cdc42, Stk38, Rps6-ps2, Nop10, Rps8, Rpl12, Rap1a, Pbdc1, Xpo1, Mob1a, Sft2d1, Nap1l1, Oga, Ywhae, Hnrnpd, Gm2710, Mns1, Bcap31, Ap3s1, Sub1,
H3f3a, Kif22, Chtop, Arl6ip1, Top2a, Srsf6, Prc1, Clic1, Eef1e1, Cyb5a, Gm6402, Rps7, Hmgcs1, Mmadhc, Prkar1a, Ucp2, E2f8, Msn, Dek, Fbxl12, Snrpa, Smc4, Atp5mc1, Mrto4, Paip2,
Gm10269, Sumo2, Dock2, Cpsf7, Pcna, Csnk2b, Tmx1, Rtn4, Gpbp1, Rhoa, Morf4l1-ps1, Edf1, Nudt21, Akirin1, Nutf2, Mterf3, Ppp1r8, Chordc1, Rag1, Oser1, Rps15a, Mad2l1, Srsf2, Cpne1, Tomm5,
Rsrp1, Mki67, AI504432, Dhx15, Rmnd5a, Hsp90aa1, Myl12a, Ddx5, Pclaf, Spcs2, LOC381765, Cnot1, Ccnl1, Rnf145, Zfp955a, Selenok, Mcm7, Hmgb1, Elob, Hat1, Rps23, Rps3a1, Nedd8, Ppp1ca, B230219D22Rik,
Smc2, Hspd1, Eif3d, Tnks2, Rag2, Pank3, Higd2a, Eif1b, Slc16a1, Snrnp27, Mrpl30, Rassf1, Gimap6, Rpl17-ps9, Pcbp1, Capza1, U2af1, Srp14, Depdc1a, G3bp1, Uba2, Snrpe, Slfn2, Calm2, Nsfl1c,
Api5, Fh1, Ndufb9, Ubald2, Gm3150, Gnai3, Ablim1, Park7, Kpna2, Rrp1, Rpl39, Snu13, Psma7, Uqcrh, Fkbp1a, Med30, Dusp11, Eef1b2, Morf4l2, Ctss, Rpl21, Cacybp, Atp6v1g1, Ezh2, Dck,
Atp5pd, Copa, Rnasek, Gm11847, Mrpl24, Lyz2, Rpa3, Tfdp1, Mob4, Gm10268, Sem1, Rrm1, Mrpl18, Txn1, Fbl, Polr2i, Skp1, Trp53inp1, Cdca7, Cox6c, Nxf1, Spo11, Idi1, Uchl3, Cycs,
Mcm2, Cdk2ap1, Hint1, Ap1b1, Rgcc, Matr3, Cox4i1, Fkbp3, Actr3, Top1, Srsf1, Mrps14, Mrpl32, Pbk, Cd24a, Hdac2, Ndufc2, Ostc, Gtf2h4, Hnrnph1, Srsf7, Rchy1, Kdg4, Sumo1, Ints11,
Cetn3, Sap18b, Psmb4, Eif3f, Pds5a, Cct8, Ivns1abp, Gnb2, Snrpg, Rpl14-ps1, Ociad1, Dmac1, Krt18, Hspa8, Xtbd1, Arl6ip5, Trim59, Polr1h, Vdac3, Scd2, Septin7, Zranb2, Ube2d3, Gm5643, Ncaph,
Adcy6, Rps24, Rack1, Chic2, Nptn, Cd52, Rgs14, Rpl36a, Hsph1, Srsf5, Xlr4c, Selenoh, Pitpna, Trim28, Eif5, Prpf8, Srrt, Nars1, Myl6, Rps11, Snrpc, Elavl1, Atp5f1b, Atad2b, Rbbp7,
Dnajb9, Gm12191, Rac2, Atl2, Hells, Dynll1, Anp32e, Rap1b, Srsf3, Senp3, Hmgn1, H2ax, Cmpk1, Hibadh, Actl6a, Ahsa1, Dnaja1, Stag2, Hnrnpab, Ywhah, Pabpc1, Chchd1, Gm13430, Psmc3, Fabp5,
Cd8a, Hnrnph2, Ppid, Hdac7, Itk, Dnajb1, Rnf44, RAB1, Ndufb4, Naca, Bcl11b, Dbi, Rpl22, LOC100044627, Sla, H2az2, Mat2b, Rps27l, Rpl36, Gmnn, Hmgn2-ps1, Rbm38, Cks1b, Ube2e1, Plgrkt,
Atp6v1f, Cops3, Psmc2, Dnai4, Akr1b1, Hnrnpu, Dynlrb1, Ndufs5, Rpl36al, Atp5mk, Wbp11, Hdac1, Gbp8, U2af2, Rpl13a, Dars1, Slc38a2, Nusap1, Gapdh, Hbb-b1, Xrcc6, Cct6a, Cop1, Eif4a1, Hnrnpf,
Tcea1, Ppp1cb, Lamtor5, Taf9, Hnrnpa2b1, H3f5, Pdcl, Actn4, Ctnnb1, Mcm6, Snrpb, Atp5pf, Dut, Banf1, Rpl34, Cnot6, Tfam, Polr2k, Sqle, Ndufb6, Nup153, S100a10, Hpcal1, Magoh, Msh6,
Clk1, Tcf12, Gm6788, Klhl9, Npm1, Lbr, Cks2, Mrfap1

Gene set: 17beta-estradiol_mouse_thymus_GDS1275_ligand:273
Study: GDS1275
